Gene list: Striatum Naive Csnk1E Mice GSE95141 1
Species: Mus musculus
Database: Enrichr library RNAseq Automatic GEO Signatures Mouse
Study: GSE95141
Set type: genes differentially expressed between conditions of a GEO RNA-seq study

Up-regulated or higher (250):
A4galt, Abcc5, Abi3bp, AC152063.15, Acat3, Ache, Acly, Acta2, Adamts3, Adck2, Adcy7, Adgrf5, Adissp, Agrn, Akap13, Ankrd6, Hap1, Arhgdib, Arl4d, Atp6v1c2, Atp8a2, AW551984, BC049352, Brpf3, Btg2,
C1qb, Cacna1c, Cacna1d, Cacna1e, Cacna2d3, Calb1, Calcoco1, Camkv, Cbx8, Ccdc116, Cdh13, Cdh4, Cep128, Cep63, Cfap74, Ciart, Cntnap2, Cntnap5c, Cog1, Cog2, Cplane1, Cpsf3, Crebbp, Crym, Csf1r,
Csmd1, Cspg4, Cyp1b1, Cyp4f15, Dcaf17, Ddit3, Ddit4l, Dgki, Doc2b, Dusp1, Dzank1, Entpd3, Fads2, Fam124a, Fgf3, Flna, Flnb, Fras1, Fus, Fyco1, Gabbr1, Gdf10, Gga3, Gm11627, Gnb4,
Gnpat, Golgb1, Gpalpp1, Gpc6, Gpr55, Gprasp1, Gprasp2, Grb10, Gria1, Grid2, Grin3a, Heatr6, Hectd4, Heg1, Helq, Helz2, Herc1, Herc2, Hpcal1, Htt, Huwe1, Ice1, Ift140, Igsf10, Ikzf3,
Ilf3, Impact, Itgam, Jade3, Jag1, Kcnj12, Kcnj2, Kcnq2, Kdm5b, Kidins220, Kif26b, Kirrel2, Krt9, L1cam, Limd2, Loxl3, Lrig2, Lsamp, Lyrm9, Lyset, Macf1, Maged1, Mbtps1, Mfge8, Mfsd2b,
Mrtfb, Mthfr, Mus81, Mycbp2, Myh11, Myom3, Nalcn, Nav1, Ncan, Necab2, Arc, Npas4, Npbwr1, Nrg4, Ntrk1, Nucb2, Nupr1, Oacyl, Ocrl, Ogt, Olfml2a, Onecut2, Otof, Pam, Pcdh15,
Pcsk7, Pdxk, Penk, Pgm2, Plppr3, Plxna3, Plxnb1, Pnck, Pnisr, Pnpla6, Ppfia4, Ppp1r7, Ptprm, Pygl, Rabl6, Rasgrp3, Rbm25, Rbm33, Rbm4b, Rbm6, Rcn1, Rdh13, Reln, Rgs12, Rgs2,
Rpe65, Rpl36-ps12, Rps19, Rps6ka2, Rreb1, Rtl1, Ryr3, Sbsn, Scube3, Serpina9, Serping1, Sfi1, Shc2, Shisa6, Siglech, Slc15a2, Slc25a14, Slc35c1, Slc35h1, Slc38a11, Slc5a7, Slc7a14, Slc7a2, Slc7a4, Slco2b1,
Smarcal1, Smyd3, Snd1, Socs2, Spaca6, Spryd3, Sptan1, Srcap, Srrm2, Stk32c, Sugp2, Syt14, Tacr1, Tbc1d4, Tctn1, Timm44, Tlcd3a, Tln2, Tmem130, Tmem63c, Tnfaip8l3, Trank1, Trmt9b, Tro, Trp53bp1,
Trpc3, Trrap, Tsc1, Ubc, Ubr4, Usp11, Usp22, Usp24, Vat1l, Vps13d, Vtn, Vwa7, Wnt7a, Xlr3b, Zcchc12, Zcchc18, Zfp354a, Zfp512b, Zfp60, Zfp646, Zfp704, Zkscan16, Zkscan2, Zmym3, Zwint

Down-regulated or lower (250):
Sema6a Tmem38b Cox8a Cldn10 Cdk5r2 Cadm4 Nrxn2 Cfl2 Islr Jun Scand1 Cyp51 C1qtnf4 Sri Egln1 Snrpf Hopx Phyh Sptssa Crlf2 Tmpo Eps15 Tpk1 Nutf2-ps1 Dohh
Twf1 Sh3glb1 Apmap Nfkbib Nfasc Ptp4a1 Mt3 Ctps1 Ei24 Mbp RP23-220F20.2 Fth1 Rab31 Pgp Tspan2 Setd7 Ubxn2a Mpst Zbtb7b Plekha1 Odc1 Tmem167b Scp2 Mrpl4 H2-K1
Efna5 Cbfa2t3 Fxyd1 AK010878 Nlk Gjc3 Eif4g2 Cdc42se1 Ap2s1 Vwa1 AC164883.2 Kcnh7 Hba-a2 Ube2g1 Cnksr3 Akain1 1700088E04Rik Ppdpf Gm13889 Map7d1 Pex39 Spns2 Anp32e Lrrc8b Arhgap23
Adss1 Bmyc Sod2 Abhd17b Pcbp4 Adamts20 Nek7 Baalc Ilrun Srcin1 Rxfp2 Yjefn3 Tm9sf3 Ccdc85b Utp14b Pacsin3 Cldn11 Adh5 Fam174a Arl2bp Rora Wdr20 Cdv3 Golga7 Nat8f1
Gramd2b Cnih4 Zeb2 Dnajc21 Fam43a Lurap1l Id1 Basp1 Pdgfa Chchd2 Begain Rnf227 Nfix Nog LHFP Vma21 Cdh20 Zfp703 Pcbp1 Ywhaq Chchd10 Slc25a39 Tank Clpx Pcsk1n
Edil3 Pcdh7 Pxmp2 Mpc2 Slain1 Abhd17a Phospho1 Fech B2m Tars1 Cfap36 Sipa1l2 Wipi1 Cox6a1 Nefl Rapgef4 Yaf2 Kcnk12 Nudt4 Fam53b Pyurf Cnp Zbtb7a Kif5c Cxxc5
Tpgs1 Rplp2 Mal Hr Ptma Tsc22d2 Mrfap1 Gjb6 Cpox Mpc1 Foxk2 2300009A05Rik Map7d2 Oxnad1 Mpzl1 Ccng1 Tmem151b Fcho2 Maf Idi1 Trp53inp2 Fam107a Ccni Pou3f3 Thrsp
Aph1a Mobp Tfrc Jund Bcas1 Lzts2 Cpe Prr7 Abhd8 Rara Pcna Hsd17b7 Olig1 Gca Kif1c Lrrc28 Kif5a Adgrb2 Srp54b Ifi35 Paip1 Oxsr1 Fbrsl1 Phlda3 Pip5k1b
Bcl6b Scarb2 Hccs Smc6 Akirin1 H2bc27 Fbxo36 Aldh9a1 Zfp579 Pura Cdh12 Cst3 Clec11a Stac2 Gatd3a Atf5 Secisbp2l CAAA01147332.1 Nrgn Slc25a46 Fmnl2 Rab10 Cdkn1b Scrt1 Metrn
Mrpl34 Nectin1 Rhob Rfk Zbtb47 Mtch2 Ppfia3 Wasf3 Tmco1 Gm13237 Crebzf Dusp15 Olfml1 Golph3 Hnrnpa0 H2aj Prr18 Mtmr2 Lrrc4b Cacng7 Serp1 Spsb1 Kpna2 Rras2 Tmem151a
